CPC008 VCAP 6H-dm-55-3 brd-k81592585-10.0
Homo sapiens, Enrichr library LINCS L1000 Chem Pert

Set type: genes differentially expressed after treatment with a drug or compound
Resource: https://clue.io/

Up-regulated or higher (70):
SOD2, CACYBP, RPL31, SIKE1, RFX1, DLGAP1, CHRDL1, CDK2, MSH6, SPINK2, SOX11, PLVAP, CA12, GNB5, PLXNB1, SLC22A1, ERC2-IT1, ARHGAP28, CIZ1, CDS2, SQLE, SSTR3, ABL1, CBFA2T2, NAXD,
SNAPC3, DLGAP4, EP400, PLXDC1, RFPL2, SLC3A2, RPL18, CASP6, PLS3, SPPL2B, SLC38A7, RIMS2, GMNN, DSG2, PLXNA1, BAHD1, JUN, SLC22A5, COL1A1, PLSCR2, BATF, PODXL, NOTCH1, SRPK3, POLR3F,
SLC30A10, NQO2, MNAT1, ERC2, SERPINB3, SLC38A6, S100A13, RNASEH2A, CLPX, LOXL1, CLTA, ATP2B2, EDA2R, MYDGF, RGS5, PLP1, PLSCR4, SRGN, CFAP45, ADH5

Down-regulated or lower (16):
- ALOX5AP (arachidonate 5-lipoxygenase activating protein)
- AP3S2 (adaptor related protein complex 3 subunit sigma 2)
- CACNA1I (calcium voltage-gated channel subunit alpha1 I)
- CDC14A (cell division cycle 14A)
- DEFB1 (defensin beta 1)
- ELP1 (elongator acetyltransferase complex subunit 1)
- IFNA14 (interferon alpha 14)
- NOX1 (NADPH oxidase 1)
- NPAS1 (neuronal PAS domain protein 1)
- NPAS2 (neuronal PAS domain protein 2)
- NR4A3 (nuclear receptor subfamily 4 group A member 3)
- P2RY2 (purinergic receptor P2Y2)
- PRUNE1 (prune exopolyphosphatase 1)
- SMYD3 (SET and MYND domain containing 3)
- TAF6 (TATA-box binding protein associated factor 6)
- TCF3 (transcription factor 3)
